Organism: Homo sapiens
Source: Harmonizome dataset LINCS L1000 CMAP Signatures of Differentially Expressed Genes for Small Molecules
Set type: small molecule perturbation
Association: gene-small molecule associations by differential expression of gene following small molecule perturbation
Measurement: gene expression by L1000 assay

Increased expression (15):
1060P11.3 AMIGO2 FHL1 FOXO4 GATA2 IFI27 MAN1A1 MME PCK1 SEMA3C SERPINA3 SULF1 TF TXNIP XIST

Decreased expression (88):
APOBEC3B, ASPM, AURKA, BIRC5, BUB1, CCNA2, CD69, CDC20, CDC25A, CDC25B, CDC42, CDCA8, CDK1, CDKN2C, CDKN3, CENPA, CENPE, CENPM, CENPU, CEP55, CHEK2, CKS2, DBF4, DCK, DDX3Y,
DEPDC1, DLGAP5, DTL, EBP, EIF1AY, ESPL1, EZH2, FANCG, FANCI, FEN1, FOXM1, GINS2, GTSE1, H1-2, H2AX, H2BC12, H2BC12L, H2BC7, H2BC9, HJURP, HMGB2, HMMR, HOPX, HSPA8, KAZN,
KDM5D, KIF11, KIF15, KIF18B, KIF20A, KIF2C, KIF4A, LIG1, MEIS1, MELK, NCAPG, NCAPH, PBK, PCLAF, PCNA, PIMREG, PLAC8, PLK1, PLK2, PRC1, PTTG1, RACGAP1, RPS4Y1, RRM2, SMAD1,
SMC4, SPAG5, SPC25, SPDL1, STMN1, TACC3, TOP2A, TPX2, TROAP, TTK, TYMS, UBE2C, ZWINT

Gene set: BRD-A11678676_Wortmannin_VCAP_24.0_h_10.0_um
